CRCGN016_MCF10A.WT.HP_24H:H17
Homo sapiens, Harmonizome dataset Carcinogenome Chemical Perturbation Carcinogenicity Signatures

tert-butylhydroquinone 33.66 um perturbation at 24 h in MCF10A.WT.HP (Carcinogenome)

Set type: small molecule perturbation
Association: gene-small molecule perturbation associations by differential expression of gene following small molecule perturbation
Measurement: gene expression by L1000 assay

Increased expression (41):
ABHD6, TXNRD1, EVL, AXIN1, OLFML2B, TGFBR2, DHRS2, PRKCQ, ST3GAL5, CLNS1A, ABCC2, GRB10, ALG8, AGR2, PTPRG, TLCD3A, THAP12, NCK2, PHKA1, RCAN3, MAGED4B, TGFBR1, MAPK9, PEX11A, RPAIN,
GATA3, IPO5, NPC1, SQSTM1, HMGA2, PKN1, MRPL3, ZPR1, PPP1R14B, FHOD1, TBP, COX17, PRR5L, CCNA1, CBR3, OLFML3

Decreased expression (61):
DNAJA3, BASP1, GDF15, RNF167, CCNB1, KRT14, RPIA, PACSIN1, S100A4, CDC45, BAG3, UNC93B1, NSDHL, RPA3, KIF14, FMR1, MOSPD3, MSMO1, MT1X, PRSS8, PRR15L, B3GNT3, ARID4B, BID, STXBP2,
NXPH3, CTF1, ARPP21, ETV7, PADI1, ALOX5, PPL, PRPF4, AMN, HCK, TCF15, ANKRA2, KRT23, LIMS2, ARPP19, HPCA, A4GALT, KIAA0319L, FICD, IDH3G, TMEM106B, PRX, GDF2, ZNF358, MTFR1,
PLD2, ADGRD2, SNAPC2, BBC3, AQP1, EOLA1, SEMA6C, VAMP7, NIBAN1, SOD3, HSPB1
